BRD-K23593468
Homo sapiens, Harmonizome dataset LINCS L1000 CMAP Chemical Perturbation Consensus Signatures

Set type: small molecule perturbation
Association: gene-small molecule associations by differential expression of gene following small molecule perturbation
Measurement: gene expression by L1000 assay

Increased expression (257):
FAM117A, KHSRP, CA2, RTN3, RRAGA, GAL, KLHL21, IRF8, AAMP, ITM2C, NUP133, AHSA1, RAF1, FAU, PADI2, PPP1R10, SLC1A1, ELL, TNNT2, ATP6V0A1, RPLP2, GYPC, MEF2D, PNP, PTPRN,
AMPD2, ARHGAP17, PLPBP, CXCL12, GPBP1L1, SLC43A1, SNIP1, PPP2CB, HBS1L, PHGDH, CDC6, ARMCX1, RNF114, POLR2L, GNG7, ATP13A2, MYB, MS4A3, SUPT5H, NDUFS7, SELL, SCAMP5, CD74, EYA3, AP2S1,
CCND3, HSPB1, CLCN6, FXR2, SRF, MARS1, JMJD6, MYH8, HDAC5, ACOT7, ATP2C1, COPG1, MYL4, IL6R, RIGI, MTMR14, RPAP1, NUCB2, ZER1, MLEC, PRCC, NXF1, ITGB5, RFC1, YBX1,
C2CD2L, RNF10, DNAJB4, ANKRD13C-DT, BCL11A, CAPN1, SELENOW, NDUFA3, NOC2L, GP1BA, RNASE3, SCN4A, MLXIP, RPS20, GIGYF2, EIF4EBP1, CHST8, CHMP2A, ACAT1, SIAH2, NRDC, PDE4DIP, CSH1, PLD3, SH2B3,
MYOG, SMG5, PLA2G15, FBXO46, PSMD3, DFFB, NEDD8, CGREF1, CLK3, CDC34, RNF130, SNRPF, RAD9A, HIF3A, AUNIP, DHRS9, S100A14, PIP5K1B, COX8A, DNAJC3, TOP1, MACROH2A1, RAC2, MCM10, ATP1A1,
DNAJA4, SPIB, WASF2, BST1, BAG3, MBOAT7, RPS21, RNF123, AKR1A1, LTA4H, DMPK, SEC13, NUCLEOLIN, CASC3, NCF1C, ZFP36L2, HSP90AB1, CAMK2B, KDM2A, SUMO1, ATG13, DLK1, ATP6V1B2, P4HB, IRAG2,
GH2, DDX27, STIP1, CRY2, IGSF1, FOCAD, RECQL4, WIPF2, SIRPB1, PSMA7, MAP2K1, TMEM147, LRRC59, PTOV1, PRDX1, FCN1, MRTFA, UAP1L1, CDC42EP2, BEST2, HDHD5, HINFP, SLC35B1, SRPK3, CDK2AP2,
CDV3, SLC39A14, SART1, NDUFS3, TNFSF9, NTAN1, RPS13, KCNE4, GNG5, CBFA2T3, ASIC3, PADI4, NDUFA10, ITM2A, DRD5, CD33, WBP1L, UBA52, SNRPA, PSMD1, MEF2C, IQGAP1, NLRP3, STT3A, COPA,
GOT1, AMPD1, RPS19, FSHB, FLAD1, NDUFA1, CTSG, C11orf24, EIF4EBP2, TBC1D4, GFI1B, SV2A, CREG1, ZNF574, CRELD1, MYL7, ELK1, TEX2, INTS11, PRG2, AZU1, GNAS, DMWD, KIAA0513, MAST3,
OSBP, NUMB, CNNM4, SPARC, INPP5A, EAF2, PRDX6, EDEM3, ATP5PD, ZNF175, FAM30A, ASNS, RPL18, BECN1, VPS8, WDR37, SAE1, MFSD12, ARHGAP44, CRELD2, SIRT6, PRTN3, RNASE2, DHX57, NKRF,
CTNNBL1, CSDE1, ZNF473, TADA3, GLA, ZFY, EI24

Decreased expression (212):
MID1 SMAD6 MRTFB PAEP PRPS2 GOLPH3 NPAS2 PARN RANBP17 KLHDC2 GNG10 CBX3 CLOCK MSMB NFIB FGF20 SNCAIP ANGPTL2 KLK2 SMS ROBO1 SLC4A7 PYGO1 KNOP1 TMX1
P3H4 GNPTAB PTPRU PGAP1 PIWIL2 DNALI1 AKT1 C17orf75 TASP1 CCDC91 EIF4E CEP112 SPATA6 CPS1 TMEM165 HNRNPR EOGT DNAJC15 TMBIM4 EEA1 UBA3 HMGN4 ZNF785 FRAS1 SPOCK3
CASP8 ZBTB20 RXYLT1 BAZ2B ULK2 IGF1R ANGEL2 APEX2 RGS17 PSG1 FOLH1B ZNF112 HIF1A TIMM9 EFNB3 ADCY1 LYRM1 NUP54 MAGEA11 NCALD C1orf56 HOXA7 KCNJ9 CASP6 NBEA
KRT17 GSDME GIN1 HOXA10 MAB21L1 CCIN COQ3 YEATS4 RTRAF NEMF ASTN2 ECT2 DNAJC12 TUSC3 PPP1CB EXOG CX3CL1 DRAM1 TSSK2 NECAB3 NKX3-1 ATF1 LGSN CD58 SFMBT1
MEAF6 FZD10 LYPLA1 DDX4 TMEM106B ABCG1 AP5M1 TTC28 ERH MCTS1 KRABD4 ZNF200 ZFYVE16 IL1R1 KIF23 RPGRIP1L C1GALT1C1 ROR2 METAP1 PSMD7 ASCC3 ZNF721 COQ7 CYP26B1 MAGEA1
ARF6 CYP2U1 REV1 APOLD1 NIPSNAP2 TRMT61B LIMS1 SHLD2 SFN PRKACG INSL6 MPZL2 SOBP CRYBB3 THG1L DCTPP1 C1RL CDH10 POPDC2 AGA HES1 DCPH1 ELF3 SLC24A1 ZFP37
INHBB DRC8 MPDZ ZNF180 HERC2P3 SNAPC5 ZMYM1 TANC2 TWF1 MTIF2 TBL2 GPR171 OCM2 HAVCR1 NEDD4L NEK1 WFDC1 CCDC57 THBS3 SCGB1A1 ARHGEF3 DMAC2L PRKAG1 DENND5B TRIOBP
ARB2A MICU2 VPS13C TAX1BP3 COL9A1 PBK WNT11 FOXF2 PTGES TRAPPC13 ETAA1 PCNA SYNJ2BP PDE4D KLK3 INSL4 RBM3 CGA HFE NDE1 PTPN3 PAK1IP1 SNW1 NCBP3 MAGEA3
NKX6-1 CBFB MOCOS LINC01565 CDR1 NEUROG1 OCA2 USP46 ETV4 CDKN2AIP TRADD KDM4D
